# CRCGN015_MCF10A.TP53.M_24H:E02

Organism: Homo sapiens
Source: Harmonizome dataset Carcinogenome Chemical Perturbation Carcinogenicity Signatures
Set type: small molecule perturbation
Association: gene-small molecule perturbation associations by differential expression of gene following small molecule perturbation
Measurement: gene expression by L1000 assay

tin (ii) chloride 33.32 um perturbation at 24 h in MCF10A.TP53.M (Carcinogenome)

Increased expression (6):
- ST6GALNAC2 (ST6 N-acetylgalactosaminide alpha-2,6-sialyltransferase 2)
- GATA2 (GATA binding protein 2)
- FZD1 (frizzled class receptor 1)
- CETN3 (centrin 3)
- HSD17B11 (hydroxysteroid 17-beta dehydrogenase 11)
- CHN1 (chimerin 1)

Decreased expression (18):
HEATR1, PPP2R5E, CD81, PCCB, GGPS1, DSG2, TBCE, TOMM20, RPS5, CBR3, REEP5, RBM34, KRT14, KCNK1, DECR1, GNPAT, SLC16A2, STC2
